CPC013 VCAP 6H-s1452-10.0
Homo sapiens, Enrichr library LINCS L1000 Chem Pert

Set type: genes differentially expressed after treatment with a drug or compound
Resource: https://clue.io/

Up-regulated or higher (35):
- ABL1 (ABL proto-oncogene 1, non-receptor tyrosine kinase)
- ADCY9 (adenylate cyclase 9)
- ATP6V0C (ATPase H+ transporting V0 subunit c)
- AZI2 (5-azacytidine induced 2)
- BCAT1 (branched chain amino acid transaminase 1)
- BCS1L (BCS1 ubiquinol-cytochrome c reductase complex chaperone)
- CACYBP (calcyclin binding protein)
- CAPRIN2 (caprin family member 2)
- CDK2 (cyclin dependent kinase 2)
- CFAP45 (cilia and flagella associated protein 45)
- CLPX (caseinolytic mitochondrial matrix peptidase chaperone subunit X)
- CRISP1 (cysteine rich secretory protein 1)
- CROCC (ciliary rootlet coiled-coil, rootletin)
- CYP2W1 (cytochrome P450 family 2 subfamily W member 1)
- CYP51A1 (cytochrome P450 family 51 subfamily A member 1)
- DDB2 (damage specific DNA binding protein 2)
- DNAJC9 (DnaJ heat shock protein family (Hsp40) member C9)
- DSG2 (desmoglein 2)
- EEF1G (eukaryotic translation elongation factor 1 gamma)
- ERG28 (ergosterol biosynthesis 28 homolog)
- ETHE1 (ETHE1 persulfide dioxygenase)
- ETS2 (ETS proto-oncogene 2, transcription factor)
- FAM184A (family with sequence similarity 184 member A)
- GAR1 (GAR1 ribonucleoprotein)
- GOLGA2 (golgin A2)
- IGHM (immunoglobulin heavy constant mu)
- KCNK1 (potassium two pore domain channel subfamily K member 1)
- MNAT1 (MNAT1 component of CDK activating kinase)
- MSH6 (mutS homolog 6)
- NAXD (NAD(P)HX dehydratase)
- NIPSNAP1 (nipsnap homolog 1)
- NOTCH1 (notch receptor 1)
- RBM15B (RNA binding motif protein 15B)
- RETREG2 (reticulophagy regulator family member 2)
- SPP1 (secreted phosphoprotein 1)

Down-regulated or lower (22):
IDS, HSPG2, CDT1, IER3IP1, PPAN, IFNGR1, PPIA, ABCD3, SMYD3, BIRC3, CAPZA2, NUDT7, BTD, NTRK2, CRKL, HOXB8, APOA1, AASS, CNPY2, WASHC3, RENBP, TBC1D9
